# ZF-TF 7/fulvestrant GSE27444 mcf7:23

Organism: Homo sapiens
Source: Enrichr library MCF7 Perturbations from GEO
Set type: genes differentially expressed in MCF7 cells after a perturbation
Resource: http://www.ncbi.nlm.nih.gov/geo/

Up-regulated or higher (264):
ABCC3, ABCG2, ABHD17C, ACTB, AGR2, AKR1B10, AKR1C1, AKR1C2, ALCAM, ALDH3A1, ALDOA, AQP3, ASS1, ATOX1, ATP1B1, ATP5MG, ATP6V1F, ATRAID, B2M, B4GALT5, BACE2, BAMBI, BASP1, BCAP31, BEX3,
BGN, BMP7, BPIFA1, BPIFB1, C12orf57, C19orf33, CAMK2N1, CAPN2, CD24, CD36, CD63, CD9, CEACAM6, CEBPB, CETN2, CFL1, CIB1, CKMT1A, CLDN1, CLIC1, COL3A1, CORO1B, COX6A1, COX6B1, COX7A2,
COX7C, COXFA4, CP, CRISP3, CRYBG1, CSDE1, CST3, CSTA, CTSH, CTSL, CYP1B1, CYP4Z1, DBI, DCAF6, DEFB1, DEK, DHCR24, DKK1, DNAJC15, EBPL, ECM1, EEF1A1, EEF1A1P9, EEF1G, EPCAM,
EPHX1, ERBB3, ETFA, FABP7, FBP1, FXYD3, GALNT12, GAPDH, GDE1, GGCT, GNAS, GNG10, GPI, GPX4, GRN, GYG1, H3P6, HACD2, HINT1, HLA-A, HLA-B, HLA-C, HLA-E, HLA-F, HLA-G,
HLA-J, HMGN1, HNRNPA3, HOMER2, HSBP1, HSP90AA1, HSPA1A, HSPE1, ID1, ID2, ID3, IER2, IFI27, IGFBP5, INHBB, IQGAP1, ITM2B, KLF5, KRT4, KRT80, KRT81, KYNU, LAPTM4A, LCN2, LGALS3,
LGALS3BP, LIMCH1, LINGO1, LOC100505937, LOC728825, LRATD2, LSR, LXN, LY6E, LYSMD2, MAGED1, MAL2, MALL, MARCKS, MB, MGST1, MSMB, MT-CO2, MT-ND3, MT-ND4, MUC1, MUCL1, MYL6, MYO5C, NCOA3,
NDUFA1, NDUFA13, NDUFB2, NELL2, NET1, NME7, NPDC1, NQO1, NR2F2, PABPC3, PDXK, PERP, PGRMC1, PIP, PKM, PLA2G2A, PLEKHF2, PPIC, PPT1, PRDX1, PRDX4, PREX1, PRKCD, PRSS2, PSME2,
PSORS1C2, PTPRO, PTTG1IP, RAB15, RAC1, RACK1, RPL10A, RPL13AP6, RPL21, RPL23A, RPL24, RPL30, RPL34, RPL35, RPL39, RPL41, RPL9, RPS11, RPS14, RPS14P3, RPS17, RPS18, RPS19, RPS27, RPS29,
RPS3, RPS3A, RPS7, S100A10, S100A11, S100A13, S100A14, S100A16, S100A6, S100A9, S100P, SAT1, SCG2, SDC1, SEMA3F, SERF2, SH3BGRL, SH3BP4, SLC1A5, SLC25A5, SLC75A1, SLITRK6, SLPI, SPANXA1, SPANXC,
SPINT2, SQOR, SSR4, SYNGR2, SYPL1, TACSTD2, TARP, TAX1BP3, TM4SF1, TMA7, TMBIM4, TMBIM6, TMEM123, TMEM59, TMEM97, TNFAIP2, TNFRSF12A, TNFRSF21, TOB1, TPT1, TSPAN1, TSPAN13, TSTD1, TTC19, TTC3,
UBA52, UBB, UBC, UBE2A, UBE2QL1, UPK2, UPK3B, UQCRH, UQCRQ, VTCN1, ZFAS1, ZFP36L2, ZNF185, ZNF385A

Down-regulated or lower (336):
CA2, KARS1, DDR1, PCLAF, FAU, MXI1, NAA38, SRSF9, ATIC, NDUFAB1, EPB41L4A-AS1, TRMT112, PRR13, PSAP, YWHAG, CNN2, TSEN34, TBCB, MIF, USP32P2, CDK4, RPN2, KRT8, C1QBP, H2BC7,
ACKR3, PTGES3, H2AZ1, GDI1, RPS8, CDK2AP1, FTH1P5, LOC100506847, TPI1, RNASEK, FTL, NELFCD, RAD51C, ZNG1A, POLR2I, SLIRP, TUBA1A, SNHG7, LDHA, H2AJ, RPL36A, SLC25A6, NBPF9, CBLN3, GREB1,
ATP5F1B, IRS1, HSPB8, STAG2, RAB31, RAP2C, NONO, SNRPA1, NAP1L1, CCND1, EVL, IER5, ADRM1, MIR1244-3, SFN, IFIT1, DDT, FDFT1, CHCHD2, TMEM64, TSKU, IFITM3, SRP14, PRKAR2B, NRAS,
SFXN2, TFF1, H2BC12L, PRDX3, SCD, UBE2C, PRXL2A, SULF2, RAN, PPDPF, CS, GATA3, NDRG1, AP3S1, H3C10, STC1, H2BC21, SEPTIN9, LMNB1, VDAC2, ERH, HNRNPAB, TKT, FUCA2, EIF4A1,
H2AC6, TCEAL4, TYMS, AARS1, ATP6AP1, CYP51A1, IFITM2, CA12, NHERF1, DHCR7, STMN3, TUBB, SNRPD3, IRF2BPL, RPS13, TPX2, MTHFD1, PHB2, MORF4, CYC1, IFI30, NMD3, RRM2, ANP32E, KRT18,
AURKA, USP32, TUBA1B, RACGAP1, FABP5, RPL4, IGFBP4, HMGB2, NACA4P, FBL, MTHFD2, SNHG8, LAMTOR1, HSPA8, GADD45A, TUBD1, PKIB, MLF2, PRR11, APRT, RPL7A, NPM1, UNG, SNHG32, COPS9,
HSP90B1, CCT3, H3-3B, MORF4L2, SYTL5, NPY1R, PARD6B, FIS1, RAB5IF, SGCG, PSMB6, BZW2, NHP2, EEF1A2, AMIGO2, ATP6V0B, TUBA1C, COX6C, HNRNPC, PLOD2, H2BC5, ZWINT, DYNLL1, BUB3, H2BC6,
CRABP2, IFI6, SNHG19, SLC7A2, LAPTM4B, UQCRFS1, NEAT1, XPOT, FASN, CCT2, PTP4A1, GAS5, APP, RBBP7, CXXC5, CD99, ISG15, UBE2T, NDUFAF3, EEIG2, ANP32B, RPL8, H2BC12, EIF2A, CSRP1,
PTP4A2, ENOPH1, BAG3, FOXO3, DDX21, HSPB1, MRPS23, MRFAP1, CELSR2, ANXA9, RPL22L1, DHX40, H1-2, PSRC1, TRIM28, EIF4A3, ACTG1, ISOC1, MZT2A, CTSD, IFITM1, IRX3, SPTSSA, LEMD1, NOP10,
RHOBTB3, TMSB4X, H2BC9, HSPA5, PSMC5, PSMD14, ELOVL2, SH3BP5, TOMM7, SRM, CDH12, SEMA4C, PEBP1, MCM2, RCC2, CBX3, PCBP1, NUCLEOLIN, UBE2S, PTMAP5, UGCG, TFRC, RPL12, SCRN1, ARL4A,
GFRA1, SETP4, ADAR, TFAP2A, ATP5MC1, AHSA1, PRDX6, GDF15, SLC7A5, SNRNP25, DCPH1, IFI44L, SLC38A2, BCAS2, SNHG1, SIAH2, TCEAL3, TUBB3, FADS1, SLC6A14, BRD2, IFI44, LOC100288985, NBPF10, NRIP1,
GLA, MCM7, PFN1, MLF1, MAPK6, RPS26, COX7A2L, RPL36AL, SLC39A6, H2AC19, TPD52L1, HSP90AB1, PSMB5, ELOVL6, SLC25A39, PAICS, HSPD1, H1-10, RPS2, LTAP1, GABARAP, DYNLT3, MAP1LC3B, PGAM1, DDX39A,
RNASEH2A, TPBG, PFN2, SNHG6, IMPDH2, RPL19, JUND, PFKP, EEF1B2, EIF1, TBCA, COX8A, LINC00052, NBPF15, LOC100507025, NAT1, MARCKSL1, LMTK3, FTH1, RABGGTB, RPL26, TBC1D9, PRC1, OSR2, IER3,
ELOC, KPNA2, RAD21, RNF43, ENO1, RPL36, KPNB1, KRT19, GNA13, MMADHC, GET1

Study: GSE27444
